Organism: Homo sapiens
Source: Enrichr library LINCS L1000 Chem Pert
Set type: genes differentially expressed after treatment with a drug or compound
Resource: https://clue.io/

Up-regulated or higher (35):
- ADD3 (adducin 3)
- AREG (amphiregulin)
- AZGP1 (alpha-2-glycoprotein 1, zinc-binding)
- BACE2 (beta-secretase 2)
- CDH1 (cadherin 1)
- CEMIP2 (cell migration inducing hyaluronidase 2)
- CHI3L2 (chitinase 3 like 2)
- COL6A1 (collagen type VI alpha 1 chain)
- CTSK (cathepsin K)
- DDIT4 (DNA damage inducible transcript 4)
- DSP (desmoplakin)
- EPCAM (epithelial cell adhesion molecule)
- FBLN1 (fibulin 1)
- IGF1R (insulin like growth factor 1 receptor)
- IRS2 (insulin receptor substrate 2)
- ITM2A (integral membrane protein 2A)
- KCTD12 (potassium channel tetramerization domain containing 12)
- KRT18 (keratin 18)
- LRRC17 (leucine rich repeat containing 17)
- OGN (osteoglycin)
- PEG10 (paternally expressed 10)
- PLBD1 (phospholipase B domain containing 1)
- RAP1GAP (RAP1 GTPase activating protein)
- RBM47 (RNA binding motif protein 47)
- SERPINF1 (serpin family F member 1)
- SFRP1 (secreted frizzled related protein 1)
- SLC2A3 (solute carrier family 2 member 3)
- SLC7A8 (solute carrier family 7 member 8)
- SNAI2 (snail family transcriptional repressor 2)
- SOX4 (SRY-box transcription factor 4)
- SRPX (sushi repeat containing protein X-linked)
- TFAP2A (transcription factor AP-2 alpha)
- TIPARP (TCDD inducible poly(ADP-ribose) polymerase)
- TSKU (tsukushi, small leucine rich proteoglycan)
- TXNIP (thioredoxin interacting protein)

Down-regulated or lower (20):
DDA1 SNAP25 DUSP22 TNFAIP2 INAVA FADS1 DEGS1 TPPP3 TNFSF10 HLA-DQA1 PLAC8 TNFRSF21 GRIA2 PECR DHCR24 FEZ2 GALNT1 CDR2L KRT7 CDC25A

Gene set: LJP006 MCF7 3H-HG-5-88-01-10
